Organism: Homo sapiens
Source: Harmonizome dataset CM4AI KOLF21J CRISPRi Gene Perturbation Atlas
Set type: gene perturbation
Association: gene-gene perturbation associations by differential expression of gene A following perturbation of gene B
Measurement: gene expression by RNA-seq

Increased expression (242):
NDP WNT16 TRIM31 TMPRSS4 PRSS36 OC90 C1QTNF9B SLC1A7 SRGN TMEM217 GATA3 TDRD9 SCNN1G GPR21 TRIM77 GATA4 CYP4F12 ABCG5 NOTUM TDRD6 GNG13 ALX4 PITX2 PRG2 PASD1
LBHD2 MYOZ2 PLAAT4 SERPINC1 KCNK16 CHTF8 DERPC PODN PROP1 JCHAIN GSTT2 SLC22A7 STEAP4 ALDH8A1 ANGPTL8 RNASE2 TRAF3IP3 FOLR2 SLC9A3 HHEX S100G BARX2 CCDC116 PGA4 BLNK
TIMD4 LILRA5 IZUMO1 COX7A1 NPFF RNF113B IL6 MYOG SLC2A5 CALCA MAL ERVFRD-1 CLDN5 ROPN1 DNAJC5G TMEM151A TNFSF15 SPDYE4 UMOD TINAG ELSPBP1 AADACL4 DSG3 OR2A42 MAGEA2
TRIM17 SLC6A7 SLC5A7 SCG2 PI16 IZUMO3 SPAM1 LTB PRICKLE4 PLCH2 IFITM10 CCDC197 APOC2 APOC4 CGB7 LMOD3 LOC122526780 KCNE1 CSP2 KIF1C-AS1 CPA4 CTXND1 H4C12 AKR1C8 MAMDC4
CXCR5 CTAGE9 SMIM23 CDHR4 LRRIQ3 BPIFB4 SPATA9 CTXN3 TRIM7 LDLRAD2 GPR149 PPP1R27 C22orf31 SYT5 GOLGA8N GOLGA8R TMPPE SPMAP1 BCL2L15 CTXN2 CPNE8-AS1 TBC1D3I PNLIP PENK CTSS
EPCIP SLC38A8 OR52N2 CSTA TAFA3 GLT6D1 NPAS4 DEFB134 TMPRSS15 H2AP CHRM4 POTEJ ROS1 LRRC74A CLCA4 APOL1 ELOA2 TGM7 SLC34A1 SLC28A1 SLITRK2 CACNA2D4 GALNT15 TRPM2 SPECC1
CABP7 ERICH4 CHRFAM7A ANKRD62 H2BW1 OR9Q1 MUCL1 TTBK1 OXGR1 SPEM2 MEIOSIN RPS17 OPN1SW FAT2 IFIH1 SIRAL1 DNAJC2 ZNF221 LAMTOR2 SDF4 FBXL17 UFC1 DBI CA3 NARS1
RHOC CCNA2 RINL CD300A C1QL3 ADAM29 RBM48 ABLIM3 GADD45A CTNS SLC75A1 COX6C TFEB NUDT18 COL6A6 ABCB1 RPL37A CNTN2 GPD1L EPC1 NFE2L3 SIX4 SHE CYBA MVD
PAX7 SAP30BP SPHK2 CCP110 PIERCE1 NDUFA6 CDKN1C TOMM34 ARPC1B TRABD2B NRSN2 MAPK1 SF3B5 DYNC2H1 QSER1 TRAP1 HDGF PRR7 POU5F1 CALCOCO1 PXDN KIRREL3 NPIPA2 SERPINH1 BKGD
HDAC6 TPM2 STOML2 ITM2A TMEM87A GZF1 CEP95 TMED4 COMMD6 TAF7 COX7A2 PMEPA1 UPF1 CBS ELK1 EML1 TSPYL2

Decreased expression (114):
CORT ZNF396 PADI1 LMNTD1 ITPKA FAM186A MYOT C11orf86 ZMYND15 WNT9B YAF2 XKR3 OR52A1 IL15RA PAX5 IL5RA SLC35G5 MEI1 FAM167A FGF23 PTGER2 SPDYE6 LRRC55 SERTM1 ZNF804B
WNT5A EFCAB9 BEAN1 CBX8 KLK14 EPHA3 PIRT KCNS1 PVALEF LMOD1 SAPCD1 DYDC1 PCDHAC2 ADPRHL1 G6PD XPR1 SENP1 EPS8 GDF5 SHROOM4 DACT3 BICRA RBBP5 GULP1 HS6ST3
FRA10AC1 PTER SNX16 ANGPT2 RECK DYNC1LI1 GNPDA2 NUP58 GFER NSL1 ABL2 CAPN6 EHBP1L1 ASF1B PLEKHA8 ELP2 LOC124902694 ADSS1 ASB2 SH3RF2 SULT1A2 OR1F1 ALDOA HGSNAT IAH1
ACACA NPSR1 GLP1R NTS KBTBD4 ABCA12 CALB1 SCT SP140L MORN2 PPFIBP2 MYO1D SLCO4C1 DAPK3 CSRNP2 RFC3 ACSM3 AUP1 PABPN1 MAX AIG1 NLRX1 LIAT1 YTHDC1 USP31
TTLL11 TAOK1 SPP1 CDK2 BTN3A3 NEDD1 TBC1D17 S1PR3 NOMO1 EGFL7 ZNF644 PTPRG NCOA2 ABHD17C

Set: JUN
jun proto-oncogene. This gene is the putative transforming gene of avian sarcoma virus 17. It encodes a protein which is highly similar to the viral protein, and which interacts directly with specific target DNA sequences to regulate gene expression. This gene is intronless and is mapped to 1p32-p31, a chromosomal region involved in both translocations and deletions in human malignancies. [provided by RefSeq, Jul 2008] (NCBI Entrez Gene Database, 3725)
